Set: BRAF KD HUMAN GSE5481 SAMPLE 2751
Species: Homo sapiens
Database: KEA3, kinase perturbations GEO library
Content: genes that change after a single kinase is perturbed (GEO study)

Genes (287):
ZNF154, RNF41, H4C2, PDE3B, VSIG2, HSFX1, RAB38, IL17C, FBN2, SLC35E1, ZC3H7B, KCTD3, GMEB2, IFNGR1, DMKN, LOXL4, BICD2, PRMT1, ATP6V1C2, DNAJC12, DDIT4, RPS8, GPR85, SERBP1, MMP1,
PRMT8, HIVEP1, SPRR2A, H1-3, HSPB6, ZNF526, RGN, PGCKA1, ADAM19, HAPLN1, MMD, SIAE, LOC642441, LAT, DRC4, MYL7, MT1F, CSRP3, GDF15, TSHZ1, PTK2B, PLK1, SOHLH2, ARPC5, DDX49,
BAIAP2L1, PHLDA1, REST, CHST2, SCN3B, TROAP, PTK7, PTCRA, C1orf21, ZNF260, TM7SF3, IL2RG, CCL20, PCP2, SELENBP1, SLAMF7, LCN2, CHST11, ZNF653, FXR2, SAA2, PGM1, B3GNT1, VIP, KRTAP19-1,
HTR4, MYORG, MRPL28, SIX6, SULT2A1, NDFIP2, CEACAM1, SALL2, ACVR2B, R3HCC1, CCND1, FOLR2, MGAT4B, CPN1, COG7, RAB8A, CTSL, ESCO2, CLMN, MT1M, MT1X, SLC67A1-AS, S100A13, SNRPB2, SLC35C1,
FABP7, NRG1, SERPINA3, CDKN3, LRP8, HJV, ANKRD16, PFKP, HPS5, ZDHHC20, SLC6A14, STIL, PRRX1, RIPK3, LTF, CNTNAP5, SFRP1, PPY2P, PSMB4, HYOU1, POMT1, SNED1, SPP1, SARDH, TMPRSS2,
ITGB3, CDC42EP2, LOX, AMFR, MYO1D, SPIN3, GJB1, CDH8, TYW2, MT2A, MTIF2, IQCK, DAB2IP, PRPF19, SELP, DUSP6, SON, MECR, CRYBB1, PACSIN2, RAB17, AKT1, SERPINB7, IGFBP3, PTTG1,
CKLF, LOC339192, DACH1, RPL35A, IFNGR2, GLRX, STAT6, ABCA2, MT1G, H1-2, ZDHHC3, ZNF516, ELF4, GNAQ, MT1H, PTGIS, TM4SF1, SNHG28, GZMK, DEFB123, SLC17A2, RXRG, PLP2, STC1, ZNF41,
NELL1, TBX3, TGFA, SHCBP1, H4C3, RPL27A, RPS15A, SUPT5H, CENPB, ANKRD42, MAP3K14, INSL3, ANGPTL4, SPATA8, RPS26, RFC4, UBE2T, SLC6A9, GDF3, HEBP1, CAPS2, ASF1B, DPT, NIPSNAP1, LOC285740,
TRUB1, ZNF621, ERO1B, GUCA2B, SH3BP5, CAP1, ETV4, SERPINE2, OPN3, SLCO4A1, RAD51AP1, ROPN1L, FGR, ACBD4, CDH7, HBS1L, FGFBP1, SMAD7, FZD6, CSF2RA, RPS7, FDFT1, ATP1A4, NINJ1, PIGW,
SH3KBP1, LMO1, PAGE4, AASS, FOXC1, MRPS30, IL1B, TRPV4, MAGEB3, SF3A1, NONO, HEY2, SERPINF1, PTGIR, LAMP3, IGFBP2, ASB6, ZNF718, PTER, MAFF, PPIA, FABP6, FCER1G, MUC5AC, RALBP1,
NGB, CCT3, FCGR3A, ANKRD39, IGSF9B, TRPC3, ZNF689, PSMA3-AS1, KCNN4, HEATR1, TPX2, SAA1, LMBR1, IPO11, GNA14, PRDM4, AHCTF1, PLPP2, SERTAD2, CRYBA2, HMMR, ERCC5, SPRR3, EMILIN2, FANCA,
ALDH3A1, SIGLEC6, IL27RA, CCL19, WIZ, ENO3, TFB1M, TARS3, RPA2, BAD, KCND3, ECM2
